estradiol-1182
Homo sapiens, Harmonizome dataset CMAP Signatures of Differentially Expressed Genes for Small Molecules

Set type: small molecule perturbation
Association: gene-small molecule associations by differential expression of gene following small molecule perturbation
Measurement: gene expression by microarray

Increased expression (98):
- ABCF3 (ATP binding cassette subfamily F member 3)
- AP5S1 (adaptor related protein complex 5 subunit sigma 1)
- ARFGEF2 (ARF guanine nucleotide exchange factor 2)
- ARHGAP1 (Rho GTPase activating protein 1)
- ASIC1 (acid sensing ion channel subunit 1)
- AXIN1 (axin 1)
- BAZ1B (bromodomain adjacent to zinc finger domain 1B)
- C6orf47 (chromosome 6 open reading frame 47)
- CAPN5 (calpain 5)
- CD58 (CD58 molecule)
- CDK3 (cyclin dependent kinase 3)
- CLEC4A (C-type lectin domain family 4 member A)
- CRYL1 (crystallin lambda 1)
- CTNNBIP1 (catenin beta interacting protein 1)
- CTNND1 (catenin delta 1)
- CTSS (cathepsin S)
- CYP2E1 (cytochrome P450 family 2 subfamily E member 1)
- DNAJC1 (DnaJ heat shock protein family (Hsp40) member C1)
- DNAJC4 (DnaJ heat shock protein family (Hsp40) member C4)
- DSPP (dentin sialophosphoprotein)
- DUSP7 (dual specificity phosphatase 7)
- DVL2 (dishevelled segment polarity protein 2)
- ENTPD1 (ectonucleoside triphosphate diphosphohydrolase 1)
- EPHX1 (epoxide hydrolase 1)
- FAM53C (family with sequence similarity 53 member C)
- FCHO1 (FCH and mu domain containing endocytic adaptor 1)
- FER1L4 (fer-1 like family member 4 (pseudogene))
- FH (fumarate hydratase)
- GABRB2 (gamma-aminobutyric acid type A receptor subunit beta2)
- GSTA4 (glutathione S-transferase alpha 4)
- HNRNPA3P1 (heterogeneous nuclear ribonucleoprotein A3 pseudogene 1)
- HSPA1L (heat shock protein family A (Hsp70) member 1 like)
- IDS (iduronate 2-sulfatase)
- INHBC (inhibin subunit beta C)
- INO80B (INO80 complex subunit B)
- IRX5 (iroquois homeobox 5)
- JAG1 (jagged canonical Notch ligand 1)
- JRK (Jrk helix-turn-helix protein)
- KBTBD4 (kelch repeat and BTB domain containing 4)
- KLF6 (KLF transcription factor 6)
- KLHDC10 (kelch domain containing 10)
- KLHL20 (kelch like family member 20)
- LILRB3 (leukocyte immunoglobulin like receptor B3)
- LRP6 (LDL receptor related protein 6)
- MAGOH2P (mago homolog 2, pseudogene)
- MIIP (migration and invasion inhibitory protein)
- MSRB2 (methionine sulfoxide reductase B2)
- MYBBP1A (MYB binding protein 1a)
- NAG18
- NOP16 (NOP16 nucleolar protein)
- PARP16 (poly(ADP-ribose) polymerase family member 16)
- PCDHGB5 (protocadherin gamma subfamily B, 5)
- PDCD2 (programmed cell death 2)
- PDLIM7 (PDZ and LIM domain 7)
- PHTF2 (putative homeodomain transcription factor 2)
- PKP4 (plakophilin 4)
- PLK3 (polo like kinase 3)
- POLR3G (RNA polymerase III subunit G)
- PPFIBP2 (PPFIB scaffold protein 2)
- PPP5C (protein phosphatase 5 catalytic subunit)
- PRAMEF11 (PRAME family member 11)
- RAD51B (RAD51 paralog B)
- REST (RE1 silencing transcription factor)
- RHOBTB3 (Rho related BTB domain containing 3)
- RPL7 (ribosomal protein L7)
- RPS2 (ribosomal protein S2)
- RPS6KB1 (ribosomal protein S6 kinase B1)
- SCAI (suppressor of cancer cell invasion)
- SERGEF (secretion regulating guanine nucleotide exchange factor)
- SERPINA5 (serpin family A member 5)
- SIGLEC8 (sialic acid binding Ig like lectin 8)
- SLC16A3 (solute carrier family 16 member 3)
- SLC7A9 (solute carrier family 7 member 9)
- SMURF1 (SMAD specific E3 ubiquitin protein ligase 1)
- SNW1 (SNW domain containing 1)
- SPTAN1 (spectrin alpha, non-erythrocytic 1)
- SREBF1 (sterol regulatory element binding transcription factor 1)
- SSH3 (slingshot protein phosphatase 3)
- SSX3 (SSX family member 3)
- STAG3L4 (STAG3 cohesin complex component like 4 (pseudogene))
- STS (steroid sulfatase)
- STX7 (syntaxin 7)
- SULT2A1 (sulfotransferase family 2A member 1)
- SYN2 (synapsin II)
- SYNJ2 (synaptojanin 2)
- TFDP2 (transcription factor Dp-2)
- TMEM231 (transmembrane protein 231)
- TMT1A (thiol methyltransferase 1A)
- TOP3A (DNA topoisomerase III alpha)
- TUT1 (terminal uridylyl transferase 1, U6 snRNA-specific)
- USF2 (upstream transcription factor 2, c-fos interacting)
- VAMP1 (vesicle associated membrane protein 1)
- WDR62 (WD repeat domain 62)
- WNT6 (Wnt family member 6)
- YY1 (YY1 transcription factor)
- ZBTB25 (zinc finger and BTB domain containing 25)
- ZNF155 (zinc finger protein 155)
- ZNF335 (zinc finger protein 335)

Decreased expression (100):
- ACTR8 (actin related protein 8)
- AKTIP (AKT interacting protein)
- ARID3B (AT-rich interaction domain 3B)
- ARID5A (AT-rich interaction domain 5A)
- ASB7 (ankyrin repeat and SOCS box containing 7)
- ASCC2 (activating signal cointegrator 1 complex subunit 2)
- ASPN (asporin)
- BBS10 (Bardet-Biedl syndrome 10)
- BICRA (BRD4 interacting chromatin remodeling complex associated protein)
- BIN2 (bridging integrator 2)
- CBFA2T3 (CBFA2/RUNX1 partner transcriptional co-repressor 3)
- CCDC88C (coiled-coil and HOOK domain protein 88C)
- CDADC1 (cytidine and dCMP deaminase domain containing 1)
- CDR2L (cerebellar degeneration related protein 2 like)
- CEP97 (centrosomal protein 97)
- CHAC1 (ChaC glutathione specific gamma-glutamylcyclotransferase 1)
- CHML (CHM like Rab escort protein)
- CLSPN (claspin)
- DYSF (dysferlin)
- EDC3 (enhancer of mRNA decapping 3)
- ELP6 (elongator acetyltransferase complex subunit 6)
- ERCC8 (ERCC excision repair 8, CSA ubiquitin ligase complex subunit)
- ETAA1 (ETAA1 activator of ATR kinase)
- FAM114A1 (family with sequence similarity 114 member A1)
- FAM53B (family with sequence similarity 53 member B)
- FANCC (FA complementation group C)
- FBXL7 (F-box and leucine rich repeat protein 7)
- FGGY (FGGY carbohydrate kinase domain containing)
- FGL2 (fibrinogen like 2)
- FHIP2B (FHF complex subunit HOOK interacting protein 2B)
- FKBP5 (FKBP prolyl isomerase 5)
- GARRE1 (granule associated Rac and RHOG effector 1)
- GMPPA (GDP-mannose pyrophosphorylase A)
- GNA13 (G protein subunit alpha 13)
- GPR27 (G protein-coupled receptor 27)
- H2AC14 (H2A clustered histone 14)
- H2BC7 (H2B clustered histone 7)
- HDAC5 (histone deacetylase 5)
- HEMK2 (HemK methyltransferase 2, ETF1 glutamine and histone H4 lysine)
- HP1BP3 (heterochromatin protein 1 binding protein 3)
- IFT81 (intraflagellar transport 81)
- IL4R (interleukin 4 receptor)
- KCNJ2 (potassium inwardly rectifying channel subfamily J member 2)
- KIF1B (kinesin family member 1B)
- KLHL12 (kelch like family member 12)
- KLHL28 (kelch like family member 28)
- KMT5A (lysine methyltransferase 5A)
- LIG4 (DNA ligase 4)
- LILRB4 (leukocyte immunoglobulin like receptor B4)
- LIMD2 (LIM domain containing 2)
- LTB (lymphotoxin beta)
- MAST3 (microtubule associated serine/threonine kinase 3)
- MBTD1 (mbt domain containing 1)
- MBTPS1 (membrane bound transcription factor peptidase, site 1)
- MED15 (mediator complex subunit 15)
- MINDY1 (MINDY lysine 48 deubiquitinase 1)
- MIR22HG (MIR22 host gene)
- MITF (melanocyte inducing transcription factor)
- NT5C (5', 3'-nucleotidase, cytosolic)
- OCEL1 (occludin/ELL domain containing 1)
- OPA3 (outer mitochondrial membrane lipid metabolism regulator OPA3)
- OSBPL2 (oxysterol binding protein like 2)
- P3H1 (prolyl 3-hydroxylase 1)
- PARPBP (PARP1 binding protein)
- PCSK7 (proprotein convertase subtilisin/kexin type 7)
- PLOD1 (procollagen-lysine,2-oxoglutarate 5-dioxygenase 1)
- PMM1 (phosphomannomutase 1)
- PPIP5K1 (diphosphoinositol pentakisphosphate kinase 1)
- PRAF2 (PRA1 domain family member 2)
- PTPN4 (protein tyrosine phosphatase non-receptor type 4)
- PTPRA (protein tyrosine phosphatase receptor type A)
- RAB3IL1 (RAB3A interacting protein like 1)
- RGS19 (regulator of G protein signaling 19)
- RHBDF1 (rhomboid 5 homolog 1)
- RNF122 (ring finger protein 122)
- RSPH14 (radial spoke head 14 homolog)
- RWDD2A (RWD domain containing 2A)
- SARS2 (seryl-tRNA synthetase 2, mitochondrial)
- SETD6 (SET domain containing 6, protein lysine methyltransferase)
- SPAG7 (sperm associated antigen 7)
- SPATA2L (spermatogenesis associated 2 like)
- SREK1IP1 (SREK1 interacting protein 1)
- STBD1 (starch binding domain 1)
- SURF2 (surfeit 2)
- TBX19 (T-box transcription factor 19)
- TCN1 (transcobalamin 1)
- TEC (tec protein tyrosine kinase)
- TRDMT1 (tRNA aspartic acid methyltransferase 1)
- TRIM68 (tripartite motif containing 68)
- USB1 (U6 snRNA biogenesis phosphodiesterase 1)
- VANGL1 (VANGL planar cell polarity protein 1)
- ZBED8 (zinc finger BED-type containing 8)
- ZDHHC11 (zDHHC palmitoyltransferase 11)
- ZNF37BP (zinc finger protein 37B, pseudogene)
- ZNF506 (zinc finger protein 506)
- ZNF510 (zinc finger protein 510)
- ZNF536 (zinc finger protein 536)
- ZNF669 (zinc finger protein 669)
- ZNF747 (zinc finger protein 747)
- ZNF816 (zinc finger protein 816)
